# CRCGN008_HEPG2_24H:J08

Organism: Homo sapiens
Source: Harmonizome dataset Carcinogenome Chemical Perturbation Carcinogenicity Signatures
Set type: small molecule perturbation
Association: gene-small molecule perturbation associations by differential expression of gene following small molecule perturbation
Measurement: gene expression by L1000 assay

disodium 2-({4-[ethyl(3-sulfonatobenzyl)amino]phenyl}{4-[ethyl(3-sulfonatobenzyl)iminio]-2,5-cyclohexadien-1-ylidene}methyl)-5-hydroxybenzenesulfonate 10.14 um perturbation at 24 h in HEPG2 (Carcinogenome)

Increased expression (44):
E2F2, PPP1R13B, PPARG, INPP4B, RPL39L, NR3C1, ADGRE5, ARL4C, NOL3, SSBP2, ANO10, GSTZ1, MAPKAPK5, UBE2A, KDM5A, PRR15L, APBB2, TIAM1, POLE2, MAP7, TLR4, MAP2K1, LPAR2, ZNF589, DNAJB2,
TNIP1, IRX5, CYCS, HSPA1A, GATC, STK17B, CNPY3, WDR82, GNA15, ARMC6, RAB35, SMARCD2, DYNC1LI1, PGR, TRANK1, CST3, MCTS1, PBK, PITX2

Decreased expression (39):
- AKR7A2 (aldo-keto reductase family 7 member A2)
- AKR7A3 (aldo-keto reductase family 7 member A3)
- CNDP2 (carnosine dipeptidase 2)
- PCNA (proliferating cell nuclear antigen)
- IARS2 (isoleucyl-tRNA synthetase 2, mitochondrial)
- HERPUD1 (homocysteine inducible ER protein with ubiquitin like domain 1)
- TIMM9 (translocase of inner mitochondrial membrane 9)
- RPS4Y1 (ribosomal protein S4 Y-linked 1)
- ADI1 (acireductone dioxygenase 1)
- GOLT1B (golgi transport 1B)
- VAT1 (vesicle amine transport 1)
- PCCB (propionyl-CoA carboxylase subunit beta)
- FAIM (Fas apoptotic inhibitory molecule)
- FGFR4 (fibroblast growth factor receptor 4)
- PECR (peroxisomal trans-2-enoyl-CoA reductase)
- GNAS (GNAS complex locus)
- DDX3Y (DEAD-box helicase 3 Y-linked)
- PEG10 (paternally expressed 10)
- MTA1 (metastasis associated 1)
- LINC02762 (long independently transcribed non-coding RNA 2762)
- FHL2 (four and a half LIM domains 2)
- ATOX1 (antioxidant 1 copper chaperone)
- PNPLA6 (patatin like domain 6, lysophospholipase)
- FOS (Fos proto-oncogene, AP-1 transcription factor subunit)
- LRPAP1 (LDL receptor related protein associated protein 1)
- KIAA0930 (KIAA0930)
- GLOD4 (glyoxalase domain containing 4)
- PRODH2 (proline dehydrogenase 2)
- SERPINI2 (serpin family I member 2)
- ST6GALNAC2 (ST6 N-acetylgalactosaminide alpha-2,6-sialyltransferase 2)
- GCLC (glutamate-cysteine ligase catalytic subunit)
- SLC23A1 (solute carrier family 23 member 1)
- CYP21A2 (cytochrome P450 family 21 subfamily A member 2)
- TMEM184B (transmembrane protein 184B)
- LY86 (lymphocyte antigen 86)
- FECH (ferrochelatase)
- BHMT (betaine--homocysteine S-methyltransferase)
- PDS5A (PDS5 cohesin associated factor A)
- TLN1 (talin 1)
